Organism: Homo sapiens
Source: Harmonizome dataset Carcinogenome Chemical Perturbation Carcinogenicity Signatures
Set type: small molecule perturbation
Association: gene-small molecule perturbation associations by differential expression of gene following small molecule perturbation
Measurement: gene expression by L1000 assay

Increased expression (64):
CIAO3 IKBKE PPARG CLPX E2F2 ABCC5 CASP2 EAPP INPP4B NOTCH1 SFTPB STK10 TIAM1 CXCL2 SLC75A1 ZNF589 UIMC1 TMPRSS5 JADE2 ATP8B2 POU4F1 ADAMTSL4 ZIM2 MTA2 PCMTD2
ANTKMT GCGR PTK2 RFX2 RHOT2 NPC1L1 KIF25 SMYD5 NAALADL1 MIA CRYBA4 CASP10 CNIH1 ADTRP CHRNA2 NLGN4Y CHRNG SLC17A9 SIGLEC5 EIF2S3 ZMYM3 ZC3H3 USP9X S1PR4 DMBT1
PGP HIVEP3 LSAMP THRAP3 BIRC2 KCNN1 TRPV4 MCRS1 ATG13 REM1 BFSP2 ARHGEF38 CLINT1 KIRREL1

Decreased expression (38):
PCNA TARBP1 MRPS2 LDHD NRIP1 CD320 ITGB1BP1 EGF ST6GALNAC2 HMGCS1 RAI14 CDC42BPB TLR4 FBXL12 KLHL26 DCTN6 BUB1B HSPA2 DAAM2 CTSD TXNDC9 COG7 FOSL2 HIF1A GPBP1L1
ZNF274 GPR183 R3HCC1 TLCD3A DRC11 TTC38 IER5 PLK2 RBPMS HIKESHI ARFGAP3 TMEM267 PAEP

Gene list: CRCGN014_HEPG2_24H:P20
acrolein 40.8 um perturbation at 24 h in HEPG2 (Carcinogenome)
